Organism: Homo sapiens
Source: Harmonizome dataset Tahoe Therapeutics Tahoe 100M Perturbation Atlas
Set type: drug perturbation
Association: gene-drug perturbation associations by differential expression of gene following drug perturbation
Measurement: gene expression by RNA-seq

Increased expression (100):
- LMO7 (LIM domain 7)
- PALM2AKAP2 (PALM2 and AKAP2 fusion)
- NFATC2 (nuclear factor of activated T cells 2)
- PDE4D (phosphodiesterase 4D)
- MTSS1 (MTSS I-BAR domain containing 1)
- EXT1 (exostosin glycosyltransferase 1)
- FTH1 (ferritin heavy chain 1)
- CD55 (CD55 molecule (Cromer blood group))
- SLC35F3 (solute carrier family 35 member F3)
- CD44 (CD44 molecule (IN blood group))
- IL1RAPL1 (interleukin 1 receptor accessory protein like 1)
- SULF2 (sulfatase 2)
- PODXL (podocalyxin like)
- EEF2 (eukaryotic translation elongation factor 2)
- PDLIM5 (PDZ and LIM domain 5)
- PLEC (plectin)
- HIVEP2 (HIVEP zinc finger 2)
- ANXA1 (annexin A1)
- SIK3 (SIK family kinase 3)
- RAI14 (retinoic acid induced 14)
- LAMC2 (laminin subunit gamma 2)
- KCNMA1 (potassium calcium-activated channel subfamily M alpha 1)
- RASAL2 (RAS protein activator like 2)
- ZSWIM6 (zinc finger SWIM-type containing 6)
- MACF1 (microtubule actin crosslinking factor 1)
- HSPG2 (heparan sulfate proteoglycan 2)
- ANXA2 (annexin A2)
- GBE1 (1,4-alpha-glucan branching enzyme 1)
- PSD3 (pleckstrin and Sec7 domain containing 3)
- FAM107B (family with sequence similarity 107 member B)
- KCNK1 (potassium two pore domain channel subfamily K member 1)
- FLNA (filamin A)
- ESYT2 (extended synaptotagmin 2)
- MBNL2 (muscleblind like splicing regulator 2)
- RFX2 (regulatory factor X2)
- NAV2 (neuron navigator 2)
- GRB10 (growth factor receptor bound protein 10)
- HIVEP3 (HIVEP zinc finger 3)
- ITGB4 (integrin subunit beta 4)
- ABTB2 (ankyrin repeat and BTB domain containing 2)
- EFNA5 (ephrin A5)
- LDHA (lactate dehydrogenase A)
- ST3GAL6 (ST3 beta-galactoside alpha-2,3-sialyltransferase 6)
- PPP1R15A (protein phosphatase 1 regulatory subunit 15A)
- JMJD1C (jumonji domain containing 1C)
- RALY (RALY heterogeneous nuclear ribonucleoprotein)
- PICALM (phosphatidylinositol binding clathrin assembly protein)
- AKAP13 (A-kinase anchoring protein 13)
- SOD2 (superoxide dismutase 2)
- HSP90AA1 (heat shock protein 90 alpha family class A member 1)
- RABGAP1L (RAB GTPase activating protein 1 like)
- EGFR (epidermal growth factor receptor)
- PGK1 (phosphoglycerate kinase 1)
- ASAP1 (ArfGAP with SH3 domain, ankyrin repeat and PH domain 1)
- ALCAM (activated leukocyte cell adhesion molecule)
- ANKRD28 (ankyrin repeat domain 28)
- SCD (stearoyl-CoA desaturase)
- EZR (ezrin)
- ABL2 (ABL proto-oncogene 2, non-receptor tyrosine kinase)
- LRRFIP1 (LRR binding FLII interacting protein 1)
- KIAA1671 (KIAA1671)
- DOK5 (docking protein 5)
- HSPA8 (heat shock protein family A (Hsp70) member 8)
- RAD51B (RAD51 paralog B)
- ZC3HAV1 (zinc finger CCCH-type containing, antiviral 1)
- TIMP3 (TIMP metallopeptidase inhibitor 3)
- CYSTM1 (cysteine rich transmembrane module containing 1)
- EEF1A1 (eukaryotic translation elongation factor 1 alpha 1)
- FNDC3B (fibronectin type III domain containing 3B)
- DPYD (dihydropyrimidine dehydrogenase)
- SLC12A2 (solute carrier family 12 member 2)
- ANO1 (anoctamin 1)
- RNF217 (ring finger protein 217)
- HERC4 (HECT and RLD domain containing E3 ubiquitin protein ligase 4)
- ARHGAP21 (Rho GTPase activating protein 21)
- TPT1 (tumor protein, translationally-controlled 1)
- ARIH1 (ariadne RBR E3 ubiquitin protein ligase 1)
- APP (amyloid beta precursor protein)
- DIAPH1 (diaphanous related formin 1)
- NCOR2 (nuclear receptor corepressor 2)
- AGO2 (argonaute RISC catalytic component 2)
- BCAR3 (BCAR3 adaptor protein, NSP family member)
- HDAC9 (histone deacetylase 9)
- TBC1D8 (TBC1 domain family member 8)
- IFI44L (interferon induced protein 44 like)
- KLF5 (KLF transcription factor 5)
- ABI3BP (ABI family member 3 binding protein)
- ASPH (aspartate beta-hydroxylase)
- CAMK1D (calcium/calmodulin dependent protein kinase ID)
- AMOTL1 (angiomotin like 1)
- TGM2 (transglutaminase 2)
- RAB7A (RAB7A, member RAS oncogene family)
- RIGI (RNA sensor RIG-I)
- ACTN4 (actinin alpha 4)
- EIF3A (eukaryotic translation initiation factor 3 subunit A)
- SVIL (supervillin)
- MEGF6 (multiple EGF like domains 6)
- SEMA4A (semaphorin 4A)
- CALB1 (calbindin 1)
- MT1E (metallothionein 1E)

Decreased expression (100):
- CLU (clusterin)
- GAPDH (glyceraldehyde-3-phosphate dehydrogenase)
- NAMPT (nicotinamide phosphoribosyltransferase)
- ITGA2 (integrin subunit alpha 2)
- STC1 (stanniocalcin 1)
- CUL4B (cullin 4B)
- HSPA5 (heat shock protein family A (Hsp70) member 5)
- FLNB (filamin B)
- ARL6IP1 (ARL6 interacting reticulophagy regulator 1)
- ANLN (anillin, actin binding protein)
- HSP90B1 (heat shock protein 90 beta family member 1)
- GOLGA4 (golgin A4)
- RBM39 (RNA binding motif protein 39)
- RPS21 (ribosomal protein S21)
- H1-0 (H1.0 linker histone)
- BCL2L1 (BCL2 like 1)
- PTMA (prothymosin alpha)
- PLAT (plasminogen activator, tissue type)
- ITCH (itchy E3 ubiquitin protein ligase)
- TOP2A (DNA topoisomerase II alpha)
- ZNF292 (zinc finger protein 292)
- KTN1 (kinectin 1)
- TPX2 (TPX2 microtubule nucleation factor)
- PNISR (PNN interacting serine and arginine rich protein)
- MINDY2 (MINDY lysine 48 deubiquitinase 2)
- OGA (O-GlcNAcase)
- POTEF (POTE ankyrin domain family member F)
- KMT2E (lysine methyltransferase 2E (inactive))
- RPS8 (ribosomal protein S8)
- ARFGEF2 (ARF guanine nucleotide exchange factor 2)
- DHRS3 (dehydrogenase/reductase 3)
- KRT17 (keratin 17)
- RPS2 (ribosomal protein S2)
- RPS6 (ribosomal protein S6)
- ARHGAP29 (Rho GTPase activating protein 29)
- CAV1 (caveolin 1)
- MEF2A (myocyte enhancer factor 2A)
- PLEKHA1 (pleckstrin homology domain containing A1)
- ITGA6 (integrin subunit alpha 6)
- DSTN (destrin, actin depolymerizing factor)
- CAPRIN2 (caprin family member 2)
- KDM3A (lysine demethylase 3A)
- HM13 (histocompatibility minor 13)
- PDLIM1 (PDZ and LIM domain 1)
- TNFRSF10D (TNF receptor superfamily member 10d)
- SEC31A (SEC31 homolog A, COPII component)
- PDK3 (pyruvate dehydrogenase kinase 3)
- GARS1 (glycyl-tRNA synthetase 1)
- EFHD2 (EF-hand domain family member D2)
- AHNAK (AHNAK nucleoprotein)
- LIMA1 (LIM domain and actin binding 1)
- TMSB10 (thymosin beta 10)
- B2M (beta-2-microglobulin)
- AP2B1 (adaptor related protein complex 2 subunit beta 1)
- BZW2 (basic leucine zipper and W2 domains 2)
- WSB1 (WD repeat and SOCS box containing 1)
- NPEPPS (aminopeptidase puromycin sensitive)
- CKAP2 (cytoskeleton associated protein 2)
- AP3B1 (adaptor related protein complex 3 subunit beta 1)
- PTPN13 (protein tyrosine phosphatase non-receptor type 13)
- GNAS (GNAS complex locus)
- RBPJ (recombination signal binding protein for immunoglobulin kappa J region)
- SRP54 (signal recognition particle 54)
- SETD5 (SET domain containing 5)
- SERINC3 (serine incorporator 3)
- NR3C1 (nuclear receptor subfamily 3 group C member 1)
- COG5 (component of oligomeric golgi complex 5)
- METTL15 (methyltransferase 15, mitochondrial 12S rRNA N4-cytidine)
- LUC7L3 (LUC7 like 3 pre-mRNA splicing factor)
- SLC25A5 (solute carrier family 25 member 5)
- RICTOR (RPTOR independent companion of MTOR complex 2)
- NCOA3 (nuclear receptor coactivator 3)
- ACBD3 (acyl-CoA binding domain containing 3)
- IGF2 (insulin like growth factor 2)
- PJA2 (praja ring finger ubiquitin ligase 2)
- LMAN1 (lectin, mannose binding 1)
- CANX (calnexin)
- YBX3 (Y-box binding protein 3)
- PIK3C2A (phosphatidylinositol-4-phosphate 3-kinase catalytic subunit type 2 alpha)
- SERTAD2 (SERTA domain containing 2)
- S100A2 (S100 calcium binding protein A2)
- FAR1 (fatty acyl-CoA reductase 1)
- CTNND1 (catenin delta 1)
- S100A9 (S100 calcium binding protein A9)
- PDGFB (platelet derived growth factor subunit B)
- IFI16 (interferon gamma inducible protein 16)
- RAB6A (RAB6A, member RAS oncogene family)
- NUCKS1 (nuclear casein kinase and cyclin dependent kinase substrate 1)
- CLINT1 (clathrin interactor 1)
- GOLT1B (golgi transport 1B)
- NKTR (natural killer cell triggering receptor)
- IRF2BP2 (interferon regulatory factor 2 binding protein 2)
- ANKRD33B (ankyrin repeat domain 33B)
- RPS24 (ribosomal protein S24)
- MARCKS (myristoylated alanine rich protein kinase C substrate)
- BRWD3 (bromodomain and WD repeat domain containing 3)
- RPL7 (ribosomal protein L7)
- SUCO (SUN domain containing ossification factor)
- SF3B2 (splicing factor 3b subunit 2)
- CAPZA1 (capping actin protein of muscle Z-line subunit alpha 1)

Gene list: ERK5-IN-2_Hs 766T
ERK5-IN-2 perturbation in Hs 766T cell line (Tahoe Therapeutics)
